Organism: Homo sapiens
Source: Harmonizome dataset Tahoe Therapeutics Tahoe 100M Perturbation Atlas
Set type: drug perturbation
Association: gene-drug perturbation associations by differential expression of gene following drug perturbation
Measurement: gene expression by RNA-seq

Increased expression (100):
- GAPDH (glyceraldehyde-3-phosphate dehydrogenase)
- CAPRIN2 (caprin family member 2)
- WWTR1 (WW domain containing transcription regulator 1)
- BCAR3 (BCAR3 adaptor protein, NSP family member)
- GPRC5A (G protein-coupled receptor class C group 5 member A)
- TM4SF1 (transmembrane 4 L six family member 1)
- PTPN12 (protein tyrosine phosphatase non-receptor type 12)
- SLC4A7 (solute carrier family 4 member 7)
- KMT2E (lysine methyltransferase 2E (inactive))
- ITPR3 (inositol 1,4,5-trisphosphate receptor type 3)
- TMEM41B (transmembrane protein 41B)
- EZR (ezrin)
- CAMTA1 (calmodulin binding transcription activator 1)
- SEC24A (SEC24 homolog A, COPII component)
- RPL27 (ribosomal protein L27)
- USP12 (ubiquitin specific peptidase 12)
- ATP2B4 (ATPase plasma membrane Ca2+ transporting 4)
- ERRFI1 (ERBB receptor feedback inhibitor 1)
- ARHGAP5 (Rho GTPase activating protein 5)
- MACF1 (microtubule actin crosslinking factor 1)
- ENO2 (enolase 2)
- RPS12 (ribosomal protein S12)
- SLCO4A1 (solute carrier organic anion transporter family member 4A1)
- DSCAM (DS cell adhesion molecule)
- MINDY2 (MINDY lysine 48 deubiquitinase 2)
- HSPA8 (heat shock protein family A (Hsp70) member 8)
- CAPN2 (calpain 2)
- P4HB (prolyl 4-hydroxylase subunit beta)
- TXNRD1 (thioredoxin reductase 1)
- ITGB1 (integrin subunit beta 1)
- ANGPTL4 (angiopoietin like 4)
- RPL37 (ribosomal protein L37)
- JMJD1C (jumonji domain containing 1C)
- NIBAN2 (niban apoptosis regulator 2)
- FTH1 (ferritin heavy chain 1)
- SDK1 (sidekick cell adhesion molecule 1)
- SQSTM1 (sequestosome 1)
- SLC38A2 (solute carrier family 38 member 2)
- GPAT3 (glycerol-3-phosphate acyltransferase 3)
- YWHAQ (tyrosine 3-monooxygenase/tryptophan 5-monooxygenase activation protein theta)
- RTN4 (reticulon 4)
- EEF2 (eukaryotic translation elongation factor 2)
- EREG (epiregulin)
- HIVEP2 (HIVEP zinc finger 2)
- VMP1 (vacuole membrane protein 1)
- ADAM17 (ADAM metallopeptidase domain 17)
- RPS6KA3 (ribosomal protein S6 kinase A3)
- SHC1 (SHC adaptor protein 1)
- EEF1A1 (eukaryotic translation elongation factor 1 alpha 1)
- RERE (arginine-glutamic acid dipeptide repeats)
- KPNA4 (karyopherin subunit alpha 4)
- TUBB6 (tubulin beta 6 class V)
- TXNIP (thioredoxin interacting protein)
- LOXL2 (lysyl oxidase like 2)
- RPL19 (ribosomal protein L19)
- AREG (amphiregulin)
- APLP2 (amyloid beta precursor like protein 2)
- NFAT5 (nuclear factor of activated T cells 5)
- SRRM2 (serine/arginine repetitive matrix 2)
- RASA2 (RAS p21 protein activator 2)
- DENND5A (DENN domain containing 5A)
- MT1E (metallothionein 1E)
- HIVEP1 (HIVEP zinc finger 1)
- CDK19 (cyclin dependent kinase 19)
- RABGEF1 (RAB guanine nucleotide exchange factor 1)
- VEGFC (vascular endothelial growth factor C)
- KTN1 (kinectin 1)
- RPS2 (ribosomal protein S2)
- RAPH1 (Ras association (RalGDS/AF-6) and pleckstrin homology domains 1)
- KIF1B (kinesin family member 1B)
- TPT1 (tumor protein, translationally-controlled 1)
- RB1CC1 (RB1 inducible coiled-coil 1)
- RPL3 (ribosomal protein L3)
- SRP54 (signal recognition particle 54)
- IGF2BP3 (insulin like growth factor 2 mRNA binding protein 3)
- PTP4A2 (protein tyrosine phosphatase 4A2)
- LENG8 (leukocyte receptor cluster member 8)
- OSBPL8 (oxysterol binding protein like 8)
- RPL37A (ribosomal protein L37a)
- ARHGEF2 (Rho/Rac guanine nucleotide exchange factor 2)
- PRRC2A (proline rich coiled-coil 2A)
- ECPAS (Ecm29 proteasome adaptor and scaffold)
- TFPI (tissue factor pathway inhibitor)
- LYST (lysosomal trafficking regulator)
- EGR1 (early growth response 1)
- IGF2BP2 (insulin like growth factor 2 mRNA binding protein 2)
- STX1A (syntaxin 1A)
- SPTAN1 (spectrin alpha, non-erythrocytic 1)
- STK40 (serine/threonine kinase 40)
- TTC3 (tetratricopeptide repeat domain 3)
- POLR2A (RNA polymerase II subunit A)
- HOOK2 (hook microtubule tethering protein 2)
- UAP1 (UDP-N-acetylglucosamine pyrophosphorylase 1)
- COPA (coat protein complex I subunit alpha)
- DPYSL2 (dihydropyrimidinase like 2)
- KMT2C (lysine methyltransferase 2C)
- CORO1C (coronin 1C)
- FHL2 (four and a half LIM domains 2)
- DNAJB1 (DnaJ heat shock protein family (Hsp40) member B1)
- IQGAP1 (IQ motif containing GTPase activating protein 1)

Decreased expression (100):
TP63, VIM, IMMP2L, CD44, SEMA3A, CADM2, RAD51B, HSPA5, HSP90B1, DPYD, TMSB10, DLG1, STAT1, TMSB4X, PTMA, CFAP299, EXOC4, TNS3, PSD3, SEMA3C, SRGAP1, RIGI, RNF213, HSP90AA1, EHBP1,
IL1RAPL1, DPH6, NUCKS1, GBE1, DDX60L, ZMYND8, PARP14, CENPF, EFNA5, DST, PRELID2, RASSF8, EPHA4, HDAC9, DIAPH3, HNRNPU, GNGT1, NPM1, COL5A2, TMEM123, CANX, IFIH1, ZC3HAV1, SMC4, WSB1,
LPP, ADGRG6, HNRNPA2B1, TOP2A, FUS, FTL, TTC28, SP100, HSPD1, PTK2, ZNF217, ALDH7A1, SYNE2, BABAM2, HNRNPH1, ANLN, RAI1, ERO1A, ATRX, NEK10, ZNF292, CALM2, SMCHD1, CMSS1, AGAP1,
NF1, CEP128, IFI6, LARS1, DNER, TFDP2, XPO1, CALD1, BRINP3, IFIT3, VCL, DDX60, SLC25A36, LMNTD1, TAS2R14, ECE1, PGK1, HMGB1, STXBP5, BRIP1, SRGN, RPS24, COMMD10, RFC3, THSD4

Set: Capivasertib_MIA PaCa-2
Capivasertib perturbation in MIA PaCa-2 cell line (Tahoe Therapeutics)
